Organism: Homo sapiens
Source: CM4AI KOLF21J CRISPRi Gene Perturbation Atlas, Harmonizome

Up-regulated genes (215):
PSG3, ZNF23, SNX24, GAREM1, PGR, C9orf152, TMCO5A, CLDN22, IL1A, WNT16, SUFU, PSMA8, TP73, STX16, CDH19, PRSS41, PSORS1C1, PPP1R3A, BLNK, RANBP10, SPATA46, MSANTD5, HOATZ, RAET1E, CRK,
ZACN, ZNF768, TCN1, TMPRSS13, TAS2R46, ANKRD63, TPH1, THPO, ZNF662, SIGLECL1, RGS8, RHOB, ZNF426, IGIP, SPATA25, ERICH4, OTP, CYP2C9, UPK1B, VEZF1, PLAU, BMP5, LIPK, CSAG3, MUSTN1,
CMTM5, NKPD1, TKTL1, ZNF593OS, TMC1, LAMB4, NLRP6, RIBC2, GPR52, KRABD1, TSSK4, GALNT9, TAS2R5, PRKAR1B, TCEA3, GATAD1, PRAMEF20, SYCP2, SLC12A3, ADCK1, RAB44, HSD17B13, ART1, METTL8, C11orf87,
TGFB3, RPL29, LGALS14, SPAM1, IFNLR1, VN1R2, UBXN10, IRAG2, TUBA3D, SAPCD1, PABPN1L, WDR70, NKX6-2, CIMAP2, WIPI2, ONECUT1, FANCM, GDA, WNT4, SEMA6A, HTR3E, ADAT3, TWIST1, PLVAP, LAMB3,
CAPN11, SPATA32, UMOD, GPR62, DND1, RESP18, RBMXL3, QNG1, HSD17B1, A2M, ISLR2, EPHB3, CSF1R, MIOX, TMEM275, MTNR1B, CELA2A, SLCO1B3, ADCY4, KCNA2, AQP1, VEGFD, OR8J1, ZNF565, HAMP,
AKR1C2, NFAM1, LEKR1, SPDYE2B, SIRPG, LCN1, OPN5, MAJIN, SNX31, TEX29, RASGRF1, PRM1, BCL2L15, RNF222, FBXO39, SMYD1, USP37, THEM5, PRDX1, RANGRF, MYH7B, OR52P1, C20orf204, UPK3B, GARIN4,
LOC114841035, IQCF1, DPP4, EHF, PTGER1, JOSD2, PRR14L, SH3TC1, CACNB4, C1GALT1C1L, CRYBA1, TFEC, FGFBP2, CABCOCO1, TAF8, ERCC3, KRT17, TMEM82, CDKN2B, SERTM2, PMCH, RUSF1, EFHD1, CYP26B1, TPPP2,
LY75, DHX58, FAM240C, RIPOR1, HAVCR1, EXOC3L4, SYT5, FBXO40, CASP4, VWA3A, CIB3, GPR149, C20orf144, BTBD16, SGCG, MMP12, PLCD4, CTXN2, CST1, SIX3, CYP3A4, ALDH3B2, MARCOL, LY6G6D, TMEM225B,
KLHDC1, GATA3, PARVG, SMTNL1, HCK, PCDHA7, CIMAP1D, BEND6, TAF1B, SYNJ2, ENAH, FETUB, PRR4, NLRP3, REXO5

Silenced gene: MARVELD2
